# BRD-K79555196

Organism: Homo sapiens
Source: Harmonizome dataset LINCS L1000 CMAP Chemical Perturbation Consensus Signatures
Set type: small molecule perturbation
Association: gene-small molecule associations by differential expression of gene following small molecule perturbation
Measurement: gene expression by L1000 assay

Increased expression (173):
PSMC6, CLEC4E, NEMF, ZBED5, REV1, FAM66D, ACKR4, PRRX1, ELK4, MAPK9, LARP7, RAN, VAMP4, AZF1, EXOSC7, AMIGO2, ARFIP1, IL21, PSG1, SLC25A24, TRIM45, CFH, APOBEC3C, PPP1CB, PSMA2,
KLHDC2, HMGN4, FBXL5, TMEM185B, TNFRSF9, ZNF280B, CCDC90B, IFI16, CYREN, GPR171, ZNF141, FADD, HSBP1, LAMA5, ZSCAN9, PSMD5, CIAO2B, IL27RA, LCMT2, RASL12, PTPN12, MGAT2, LSM6, RFX7, SNAPC5,
SERBP1, SUCLA2, MMP19, FGF5, GSDME, TMX1, PAFAH1B1, ATP5PB, CLNS1A, SCAF8, BUB1B, ANXA4, PPP1R8, SS18, PPA2, COPS4, NDUFB2-AS1, IBTK, UMPS, SERPINB5, ACVR1, NDUFB5, DCPH1, TRAPPC13, TIA1,
CCDC102B, ITGB8, CASP8, DDX19A, CP, COL7A1, ARSJ, ZBTB22, TNFRSF8, INHBB, TIMM9, KRTAP2-4, TMEM156, ZNF532, RO60, ZNF415, PRKD1, ANO1, NABP1, PSMD7, CCT6A, DYNLT1, DUSP21, PLAGL1, MAD2L1,
PSMB2, DPY19L4, DELE1, IL1R1, NAE1, NSMAF, SNUPN, DEK, RPL5, SNRPD1, ANP32E, CEP170, CFHR2, DSG3, ZNF354A, MET, NIT1, PDCD10, SNAI2, SLC4A7, NEUROD4, TNIP3, CDKN2AIP, MTREX, ARF6,
HCP5, S100A2, OR7A10, S100A4, ASPH, NFU1, NPHP1, MYC, EEF1E1, ROR2, PSMB1, HS3ST3B1, WNT2B, TNR, EMSY, C17orf75, SNRPE, ACYP2, KANK2, ORC2, RAB28, MMP27, WSCD2, TRMT61B, CUL4A,
MTX2, DYM, WEE1, ZNF701, NAA11, FGF23, TM4SF4, SREK1, CBX1, RBMX, HARS2, AP5M1, MR1, CETN3, GSTO1, PON1, SLC4A2, TRPM2, P2RY10, METTL18, TMEM14B, IL2RA, BACE1

Decreased expression (182):
PYCR1, ARF1, CAPN9, KLHL18, ZNF473, PRKCZ, DUSP8, SLC9A1, UGT2A3, BBLN, JMJD6, TUBB4B, AP2S1, RABAC1, DGCR5, MED9, ATP1A3, PCBP3, PTPRN, INTS11, PDPK1, SULT4A1, BSCL2, GLA, DNAJC6,
DDAH1, MMP17, LTA4H, COPG1, ACOT7, MTMR14, CDKN2D, KDM5A, SNCA, MAST2, GOT1, NOSIP, PSD, ICAM4, ING1, IL1RAPL1, CTNNBL1, MAP2K2, PLA2G10, AKAP8L, ATOH1, CDR2, AKR1A1, VRK3, TSPAN7,
RASSF1, TUBB3, UBTD1, RPS28, TOR1B, CLPTM1, RND1, AASS, RNF123, TOP1, PLD3, ATP13A2, BAG3, LETM1, ISG15, SGTA, TPD52L2, ZRSR2, MTMR12, SCN2B, GLB1L2, MAP3K13, FAM53B, PAK3, LSR,
SCAMP2, SIX5, PRKRIP1, SDF4, AURKAIP1, ATP6V0C, UBB, MAP2K3, ATP6V0A1, HDAC5, TIAM1, PCYT2, HLA-G, KCTD5, CEP85, COX6A1, AAR2, CORO1B, TMED3, LTK, TNFAIP3, PIP5K1B, REEP4, ACE2, OAZ1,
STIP1, LRRFIP2, CD79A, DOLPP1, GMDS, JTB, AVPI1, MEF2A, SYT1, CALY, NCAPH2, MCOLN1, C3orf52, VWA5A, SNPH, FAM53C, NPRL2, TMEM59L, ABHD8, ASAH1, DRD4, SSR4, UBE2S, NAP1L3, IFI6,
EPHA4, SLC25A3, ABHD17A, CXXC1, ATP6V0E2, CEP104, OCRL, GNB1, ANKRD28, TRIM37, SYT5, NMRK2, MAPK8IP2, GRN, FASTKD5, NCF1C, EEIG1, NEFM, FBXL14, USPL1, KLK1, DAPK3, F11R, MLF2, TIMM44,
DLX2, CDK5R2, CENPO, HEXIM1, HBEGF, BRSK2, PPY, LILRA2, DDOST, PTCRA, OSER1, RNF10, CHKA, TBX19, BIN3, FLT4, MFSD12, ENOX1, FAM117A, P4HB, BCAP31, C1orf115, TRIM15, PTOV1, GAK,
GTF3C1, ERP44, WIPI2, SLC15A3, XKR8, PTTG1IP, MIIP
